Organism: Homo sapiens
Source: Harmonizome dataset LINCS L1000 CMAP CRISPR Knockout Consensus Signatures
Set type: gene perturbation
Association: gene-gene associations by differential expression of gene A following perturbation of gene B
Measurement: gene expression by L1000 assay

Increased expression (249):
CLU, OLFM1, NPTX2, HBB, SYNM, IGFBP6, ID4, TUBB2B, DAXX, SPC25, RPA3, KIF5C, EGLN3, CHN1, ACKR3, PCOLCE2, FGFR2, TMEM14A, SELENOP, SLC6A8, L1CAM, BCAT1, ACKR1, NELL2, PLP1,
SSBP2, SOX9, SELE, NEFH, SAMSN1, CADM1, PGAM1, TFPI, GPM6B, GPRC5B, RELN, SYBU, CXCL14, AGTR1, EPAS1, PIR, PFKFB3, TMSB15A, FOLR1, FABP7, HOXB7, MAL, HILPDA, AHNAK2, PER3,
LPAR6, TARBP1, GRB7, KDM5D, SHCBP1, S100B, AKR1B10, EIF1AY, PTN, DHCR24, AKR1C3, ACP3, PLK1, DMAC2L, TM4SF1, MAGEA3, HSPB8, AK4, GAP43, NRN1, SOX10, PTGES, FOXF1, CFH, KRT13,
NTS, APOBEC3B, CCNF, PRDX4, IARS2, CFD, KIF20A, GSTT1, PDE4B, GRIA2, TAF9B, AMPH, RPS4Y1, STEAP3, FRZB, CSRP2, MXI1, CYP1B1, DMD, CHEK1, NLGN4X, FGFR3, LANCL1, CDCA4, CFI,
CXCL13, ARNT2, CCNA2, PCNA, NMU, SLC16A1, YTHDF1, CYP2B6, ORC1, GIMAP4, MRPS18B, POGLUT2, SGCB, ACTB, DENND1A, TMEM45A, TRIM9, WFDC1, SLC17A6, GPR65, CEP15, MCAM, COX15, AGA, DCHS1,
NQO2, PRR15L, DES, MSMO1, B3GNT1, NHLH2, CETN2, CCNE2, KLHL7, NOVA1, ABCB6, YWHAB, ACAT2, PFDN4, GPM6A, FZD5, DUOX2, NKX3-1, FBXO5, SELENBP1, STATH, FBXO11, BHLHE41, HACD3, AKR1C1,
KCNJ16, DCTN4, SCGB1D2, SLC30A1, HSPA6, CSE1L, ME2, FERMT2, HOXB6, CCL8, SUCLG2, ANXA10, PNMA1, RPS6KA2, FCGBP, PDK1, RCAN1, PRKX, SDC2, UBE2E3, EXO1, KIF18A, GIMAP6, DLGAP5, TCEAL2,
NGRN, DNAJB6, HAT1, ZNF395, ALPL, SLC2A1, CYFIP2, CXCL12, HMGN3, RHOA, SAP30, CRIP1, ATP1A2, PTPRZ1, PDGFC, DHTKD1, ACE2, SUB1, CDC42EP4, PTH2R, EGR2, ARG2, MAPK13, NANOG, NSG1,
MET, CAMTA1, TOMM34, NIBAN1, ASS1, STOM, PIP, NETO2, PRIM1, UBE2J1, B3GNT2, MAOB, GNE, SLC3A1, TNFSF10, AKR1C2, CCL2, CNR1, SLC25A13, NUDT21, NAP1L2, ITIH5, SLPI, PQBP1, GNA13,
SCARA3, ZBTB18, ENO1, KYNU, CDCA3, ZNF217, UGT2B28, RNASEH2A, PBK, C7, RNASE1, PI3, GAS2, SRSF6, GALNT11, FXYD6, CHRM3, NTRK2, KAZN, RAB20, ZNF267, COPS7A, BPHL, SKA1

Decreased expression (248):
CXCL8, INHBA, S100A8, SFRP4, XIC, POSTN, MICAL2, MBOAT7, LCN2, CD9, INPP4B, DNAJA3, LYN, AEBP1, MMP1, GNA11, G0S2, RGS2, QPCT, SMURF2, LXN, CEL, RGS4, CXCR4, CDH1,
DKK1, MAP7, AKAP9, NOTCH1, TNFAIP3, CDH11, RNH1, SFTPB, TCF4, PHACTR2, THBS2, ADGRF5, NOTCH2NLA, AMIGO2, NT5E, CLEC11A, RFTN1, SYNE3, DHRS2, IPO13, GPX7, TIMP3, SLC38A1, ASPN, NEAT1,
COMP, MAGED1, SULF1, TSPYL5, KRT18, NBPF10, GADD45A, PXDN, MMP14, CXCL2, PTK2B, CEMIP, ATP10D, MT1E, CILP, BAX, PGGHG, RELB, ISLR, FN1, SLC26A2, LTBP2, H2AX, COL16A1, BAMBI,
NRGN, NFAT5, GAS6, AZU1, PLS3, EXT1, FNDC3B, LAMP5, TACSTD2, HSD17B12, JUNB, MCM2, DDAH1, TM7SF2, CD44, GARRE1, APOC1, MED13, MYH9, PAWR, TRPM4, MMP9, HIRA, KLF2, KDELR1,
REXO2, AAMDC, NPY, MYH10, DNM1L, MYB, SQOR, SFTPA2, NAA15, AP3D1, LIPG, CST6, PKD1P1, EIF5A, EXPH5, LEF1, MBTPS1, PPP1R15A, CLTB, PDE4DIP, EFNB2, ZNF544, SPIB, SLIT2, SIX1,
ZMYM2, ARMCX1, UBE2L6, ELANE, USP47, MNAT1, SPRY1, CPSF4, ABHD17A, PRSS3, ABHD2, KLHL24, BTG1, TSPAN13, MMP11, ABCA1, EMILIN1, ADAM8, ACTN1, MAN2A1, TMEM41B, IPO7, DACT1, AMPD3, PRG2,
ATP2A3, NPEPL1, CAPN1, AREG, RASGRP1, UBE2S, CCDC81, CNTN1, GNAS, GULP1, KMT5B, BGN, MOXD1, THBS1, RAMP1, FMOD, PRR7, NBL1, NPIPB3, PILRB, PAPSS2, SERPINF1, ABHD6, DNAJC12, RUNX1,
SIDT2, RAB15, CEP350, BTF3P11, S100A9, CTSD, TPD52L1, LOXL1, NPIPA1, NYNRIN, MLPH, LDB2, ISYNA1, TENM4, FBN1, KRT7, ABHD4, CLPX, TPSAB1, KLK1, GRAMD2B, MLXIP, PRTN3, C2CD2, ANKRD11,
ATF5, MN1, ABR, RAD23B, LRRC32, TNPO2, PTGIS, STEAP1, DYNLL1, ATF7IP, BBLN, DAPK3, CAPN3, NUAK1, EML3, NID2, SMC1A, THAP12, SAT1, SLC6A14, MUC2, CD81, SLC27A3, TRIM28, PRKCZ,
ZNF331, MYL1, TSPAN5, MARCHF6, PTPRD, PICALM, HOPX, GAB2, IRS1, MEIS2, PRMT1, DUSP2, H1-0, GATA2, GNAO1, CAPN2, HOXC6, KLK5, SUSD6, DYNC1LI2, EFHD2, PTGER4, NEO1

Set: APOE
apolipoprotein E. The protein encoded by this gene is a major apoprotein of the chylomicron. It binds to a specific liver and peripheral cell receptor, and is essential for the normal catabolism of triglyceride-rich lipoprotein constituents. This gene maps to chromosome 19 in a cluster with the related apolipoprotein C1 and C2 genes. Mutations in this gene result in familial dysbetalipoproteinemia, or type III hyperlipoproteinemia (HLP III), in which increased plasma cholesterol and triglycerides are the consequence of impaired clearance of chylomicron and VLDL remnants. Alternative splicing results in multiple transcript variants. [provided by RefSeq, Nov 2014] (NCBI Entrez Gene Database, 348)
Link: https://ncbi.nlm.nih.gov/gene/348
